Organism: Homo sapiens
Source: Enrichr library HDSigDB Human 2021
Set type: gene signatures collected for Huntington's disease research
Resource: https://www.hdinhd.org/

Genes (61):
AHSA1, AHSA2P, ANKRD34A, ATAD2, ATOH1, BAG3, CACYBP, CCDC117, CCDC121, CCR6, CHORDC1, COX15, DEDD2, DLX3, DNAJA1, DNAJB1, DOK6, EDRF1, ESRP1, FKBP4, GNAT2, GOLT1A, GPRASP1, GRXCR1, GULOP,
HHEX, HILPDA, HSP90AA1, HSP90AA4P, HSP90AB1, HSP90AB3P, HSPA1A, HSPA1B, HSPA4L, HSPD1, HSPH1, LIN7B, LRR1, MYH4, NAT1, NAT2, NEIL3, NLE1, NPPC, P4HA1, PCDH8, PELO, PHLDA2, SERPINH1, SLC27A5,
SLC29A2, SLC2A2, SLC5A3, SNCA, STIP1, SWT1, TFAP2C, TMEM33, UNC45B, ZNF663P, ZNF846

Gene list: Genes Up-Regulated By HSP90 Inhibitor In Quadriceps Of R6/2 Mice GSE95602
Study: GSE95602
